# CDK5 knockdown 96h A549

Organism: Homo sapiens
Source: Enrichr library L1000 Kinase and GPCR Perturbations
Set type: genes differentially expressed after knockdown, knockout, mutation or overexpression of the named gene
Resource: https://clue.io/

Up-regulated or higher (300):
AAK1, ADRA1B, AGTR2, AKAP5, AKAP8L, AP4E1, APOBR, ARHGEF4, ARMCX4, ART1, ASAP1-IT1, ASCL3, ATAT1, B3GALT1, B3GALT4, B3GALT5, BAIAP2, BAZ1B, BAZ2A, BEAN1, BPY2, BRD4, C1orf35, CA5B, CABP5,
CACNA1G, CADPS, CALCR, CAMK1D, CAMTA2, CARD9, CARM1, CC2D1A, CCDC40, CCDC82, CCDC85B, CCKAR, CCL27, CDC42BPA, CFAP410, CHD5, CHRNA10, CIRSR, CLOCK, CLTC, CLTCL1, CPSF1, CPSF4, CPT2, CRHR1,
CROCC, CRYGA, CSNK1E, CTDSPL, CYP2U1, CYP7B1, DCAF15, DCLRE1B, DGCR8, DLGAP4, DLX4, DLX6, DNM1, DNTTIP2, DOCK6, DOHH, EEF1G, EFNA2, EFR3B, EHMT2, EIF4G3, EML3, ENTREP2, EPM2A, EPS15L1,
EXPH5, FBXW10B, FGF22, FHIP2B, FKBPL, FLJ13224, FOXD2, FRMD4B, GABRG3, GCNT4, GDF11, GDNF, GH2, GIGYF2, GJA9, GNG13, GPATCH8, GPER1, GPR31, GPR75, GRIN1, GUCY2F, H2AC4, H2BC14, H3-4,
H4C13, H4C2, H4C4, H4C7, HES2, HNRNPUL1, HPS1, HS3ST3B1, ICOSLG, IDUA, IFNA1, IFT54, IGH, IL17A, IL1RN, INTS11, KANSL1L, KCND3, KCNE1, KCNH6, KCNK7, KCNV1, KDM4A, KHDRBS1, KHSRP,
KIF25-AS1, KLHL22, KRT37, KRT38, KRTAP1-3, KRTAP9-9, LAMB4, LATS1, LIMS3, LINC01558, LTBP4, MAD2L1BP, MAGEC3, MAML3, MAN2C1, MAP2K7, MAP3K11, MAPK4, MARK2, MAU2, MC3R, MIP, MLLT1, MLNR, MMP27,
MTOR, MYCBP2, MYH15, MZF1, N4BP1, NEUROD2, NEUROG1, NEUROG3, NKRF, NOS2, NPHP4, NRSN2, NT5M, NTN1, NUDC, NXF1, OAZ3, OPRD1, OPRK1, OR7A10, OTOF, OTUB1, P2RY6, PACS1, PAOX,
PAX9, PBOV1, PBX2, PCDH11Y, PCDHB8, PCDHGA11, PDE12, PDE1B, PFKL, PGAM1, PIAS1, PKD2L2, PLA2G2F, PLCH1, PLCH2, PML, POLR1C, PPARD, PPFIA3, PPIG, PPP4R2, PPP5C, PPP6R2, PRKD2, PROZ,
PRPF31, PSKH1, PSORS1C1, PTGDR2, PTPRA, RAB11B, RBM10, RCVRN, RFPL1, RFX1, RGS12, RING1, RNF5, RPA4, RPL7, RPS6, RPS6KB1, RPS6KB2, RYR2, SAFB2, SBF1, SEMA3F, SERPINB10, SFSWAP, SIPA1,
SLC25A4, SLC25A42, SLC26A6, SLC2A4, SLC49A3, SMAD5-AS1, SMARCA4, SNRNP70, SNTB2, SOX18, SRRT, ST20, STEEP1, STK3, SUGP1, SYMPK, SYNGR4, TAAR3P, TACR1, TAF6L, TAOK2, TAP2, TBC1D17, TBC1D30, TCF20,
TECTA, TEX13B, TFPT, THOC2, THPO, TNFRSF4, TNIP3, TNN, TNP2, TNPO2, TOE1, TRIM26, TRMT44, TRPM1, TRPV6, TSPAN2, TTC9, UBTF, UBXN1, ULK2, UQCRB, URB1, USP20, VENTXP1, VIPR2,
VPS11, VPS16, VPS37A, WBP4, WNT2B, XRCC1, YWHAH-AS1, ZBTB7A, ZER1, ZFTRAF1, ZMIZ2, ZNF180, ZNF3, ZNF34, ZNF385D, ZNF391, ZNF480, ZNF549, ZNF606, ZNF613, ZNF614, ZNF629, ZNF695, ZNF749, ZNF780B

Down-regulated or lower (299):
CCDC33, IFT22, CCR4, PEX5, CYREN, KIAA0087, CLCN5, TMC7, PRPS1L1, PHF7, AKAP3, ZNF197, LOC339290, CRKL, TYRO3, DDR1-DT, RPLP1, PRKN, JMJD6, ADAM19, NR2F6, MIA2, POMT2, RBM19, RPS18,
SLC35A2, LINC00474, GOSR2, IL12A, RAB1A, SH3TC2, RPSA, PIGC, GATA4, PCDHGA8, ARK2N, PPIA, TXNRD3, GNPTAB, AKAP4, DENND6B, QPCTL, KCNIP2, HIF1AN, CAPN11, ATP6AP2, POU6F1, MTMR3, AOC2, SPACA1,
ZPR1, CASP9, RECQL5, SLC66A3, SSR2, F10, PKLR, TCL6, POU3F4, INSRR, CEP43, PRKAG2, NUP85, PIGO, APAF1, SLITRK2, PANK3, KIF16B, HTR7P1, UQCR10, HROB, PSME2, SDF2, ZCCHC4, KIR2DL1,
CYLC1, KCNA4, MCF2, PRSS23, KIF5A, TPM1, TMEM209, EXOG, MTMR2, CHRND, TMCO1, TRPC7, MINDY2, CEP250, PCMT1, ANKRD40, ELK1, SLC39A9, OR2W1, KRTAP5-9, LINC00472, UGDH, SUZ12P1, MTHFR, PHAF1,
PGRMC1, FRMD8, COQ8B, OCLM, MAP7D3, ILK, GGTLC2, ASAH1, ARID3B, TNK1, CREBBP, HCRT, NOL10, POLR3G, KLHL20, GABRR2, LAMA1, ZBTB7B, DOC2B, IRGC, KCTD2, RPS2, CEP97, LILRA4, DHX57,
PCBD1, AGFG2, CFAP74, PIWIL1, GP6, SLC24A1, TMEM94, VTI1B, CHRNA2, PITX3, GLP1R, SNX11, SLC18A3, GIT2, FAM66D, HNF4A, KCNQ3, PEX13, ACSBG2, RTRAF, BLMH, S100G, HFE, RPLP0, PFN1,
ATG10, PRM2, DDO, CDK7, EIF3F, NUP214, ATP2B3, RHEB, NFKBIB, KDM4D, NIPSNAP1, AATF, RGS7, PCDHA3, DEFB126, CCDC9, RPL23AP53, BMP8B, DGCR11, NKX2-8, DNAH3, NKX6-1, GAGE1, RPS2P45, CDC14A,
MEAK7, ZFP64, MKRN7P, RPS14, RPS13, FAM182B, GUCA1B, XYLB, RPL41, NIT1, SOX30, ELAC1, DTX2P1-UPK3BP1-PMS2P11, HLA-DOA, HTR6, RGSL1, KRT35, KSR1, PMS2P3, KCNAB3, IL12RB1, MYC, ARFIP2, CASR, NECTIN1,
PRM1, EXOC6B, RRH, CLTA, HS2ST1, ERC2-IT1, RPS10, PTPN21, C22orf31, KRT19P2, BTRC, DARS2, RPL9, TSKS, SPPL2B, ABCD4, POLR3D, EEF1A1, TMEM238L, ADPRH, HTR4, PHTF2, GSN-AS1, SAP30, LOC100127886,
CHRNA6, EDEM2, MATCAP2, DNAJC16, PHC3, FLJ11710, TUBGCP5, TRMT9B, CT62, S100A5, RPL21, NACA2, PPP1R2C, STX7, PAPPA2, PRCP, RUNX2, ELAC2, TNP1, MCPH1, AGFG1, SEC23A, LOC100507284, TMEM248, F2RL2,
USP49, SDHB, FSHR, FAM149B1, MROH9, LOC441601, NAV3, CCDC70, ADAMTS7, VPS26C, PCDHGB6, ZCWPW1, ETV3, TMED10, TBC1D29P, TUB, BDNF, MIF, CINP, RPS29, PRSS1, CELA2A, LPGAT1, CSNK1A1, FANCA,
CACNA1I, HTR5A, UBC, KRIT1, ACTR5, CNGB3, SIRT4, SSX3, NF2, NUP98, RPS3, METTL9, PEX12, RPN1, UNC93A, DNAAF8, SEMA7A, KIR2DS5, RPS15A, TRMO, DUX4L8, CCIN, HRH3, F2
